Organism: Homo sapiens
Source: Harmonizome dataset LINCS L1000 CMAP Signatures of Differentially Expressed Genes for Small Molecules
Set type: small molecule perturbation
Association: gene-small molecule associations by differential expression of gene following small molecule perturbation
Measurement: gene expression by L1000 assay

Increased expression (143):
- GEM (GTP binding protein overexpressed in skeletal muscle)
- RNASET2 (ribonuclease T2)
- CREB3L2 (cAMP responsive element binding protein 3 like 2)
- SCG5 (secretogranin V)
- DLK1 (delta like non-canonical Notch ligand 1)
- HSP90AB1 (heat shock protein 90 alpha family class B member 1)
- JUNB (JunB proto-oncogene, AP-1 transcription factor subunit)
- TYROBP (transmembrane immune signaling adaptor TYROBP)
- PELI1 (pellino E3 ubiquitin protein ligase 1)
- HSPD1 (heat shock protein family D (Hsp60) member 1)
- DDIT4 (DNA damage inducible transcript 4)
- EGR1 (early growth response 1)
- FGL2 (fibrinogen like 2)
- CDKN1A (cyclin dependent kinase inhibitor 1A)
- ATF3 (activating transcription factor 3)
- INHBA (inhibin subunit beta A)
- CD9 (CD9 molecule)
- GADD45A (growth arrest and DNA damage inducible alpha)
- NEDD4L (NEDD4 like E3 ubiquitin protein ligase)
- SPON2 (spondin 2)
- GPM6B (glycoprotein M6B)
- AGO2 (argonaute RISC catalytic component 2)
- SOX17 (SRY-box transcription factor 17)
- DDIT3 (DNA damage inducible transcript 3)
- CHIC2 (cysteine rich hydrophobic domain 2)
- FILIP1L (filamin A interacting protein 1 like)
- RGS2 (regulator of G protein signaling 2)
- TLE1 (TLE family member 1, transcriptional corepressor)
- KLHL24 (kelch like family member 24)
- SIK1 (salt inducible kinase 1)
- SLC7A11 (solute carrier family 7 member 11)
- ASNS (asparagine synthetase (glutamine-hydrolyzing))
- JAG1 (jagged canonical Notch ligand 1)
- DNAJB9 (DnaJ heat shock protein family (Hsp40) member B9)
- CAB39 (calcium binding protein 39)
- PSAT1 (phosphoserine aminotransferase 1)
- RAPGEF5 (Rap guanine nucleotide exchange factor 5)
- GATA2 (GATA binding protein 2)
- ELOVL5 (ELOVL fatty acid elongase 5)
- GALNT3 (polypeptide N-acetylgalactosaminyltransferase 3)
- PTPRE (protein tyrosine phosphatase receptor type E)
- HSPE1 (heat shock protein family E (Hsp10) member 1)
- ZBTB10 (zinc finger and BTB domain containing 10)
- LIMCH1 (LIM and calponin homology domains 1)
- EMX2 (empty spiracles homeobox 2)
- PPP1R16B (protein phosphatase 1 regulatory subunit 16B)
- EVI2A (ecotropic viral integration site 2A)
- BTG2 (BTG anti-proliferation factor 2)
- TSPAN13 (tetraspanin 13)
- VTCN1 (V-set domain containing T cell activation inhibitor 1)
- HMOX1 (heme oxygenase 1)
- HSPA6 (heat shock protein family A (Hsp70) member 6)
- FASTKD5 (FASTK mitochondrial RNA regulator 5)
- TPM4 (tropomyosin 4)
- TARS1 (threonyl-tRNA synthetase 1)
- PMAIP1 (phorbol-12-myristate-13-acetate-induced protein 1)
- NDRG1 (N-myc downstream regulated 1)
- SGK1 (serum/glucocorticoid regulated kinase 1)
- RHOB (ras homolog family member B)
- F2RL1 (F2R like trypsin receptor 1)
- PFDN4 (prefoldin subunit 4)
- XIST (X inactive specific transcript)
- HLA-DQB1 (major histocompatibility complex, class II, DQ beta 1)
- MCL1 (MCL1 apoptosis regulator, BCL2 family member)
- ITM2C (integral membrane protein 2C)
- HBB (hemoglobin subunit beta)
- GATA6 (GATA binding protein 6)
- GABPB1 (GA binding protein transcription factor subunit beta 1)
- LOC100505650
- IL11 (interleukin 11)
- TSC22D2 (TSC22 domain family member 2)
- SLC38A1 (solute carrier family 38 member 1)
- KRT18 (keratin 18)
- FZD5 (frizzled class receptor 5)
- GAL (galanin and GMAP prepropeptide)
- RGCC (regulator of cell cycle)
- DACH1 (dachshund family transcription factor 1)
- APOC1 (apolipoprotein C1)
- BEX4 (brain expressed X-linked 4)
- THBD (thrombomodulin)
- GOLT1B (golgi transport 1B)
- IGF1R (insulin like growth factor 1 receptor)
- PPARG (peroxisome proliferator activated receptor gamma)
- HEY1 (hes related family bHLH transcription factor with YRPW motif 1)
- PAWR (pro-apoptotic WT1 regulator)
- QKI (QKI, KH domain containing RNA binding)
- EGR3 (early growth response 3)
- SCGB1D2 (secretoglobin family 1D member 2)
- EFNB2 (ephrin B2)
- TRIB3 (tribbles pseudokinase 3)
- MT1M (metallothionein 1M)
- HSPB8 (heat shock protein family B (small) member 8)
- PPP1R15A (protein phosphatase 1 regulatory subunit 15A)
- ETS1 (ETS proto-oncogene 1, transcription factor)
- SPRY1 (sprouty RTK signaling antagonist 1)
- MED13L (mediator complex subunit 13L)
- STK38L (serine/threonine kinase 38 like)
- IFNGR1 (interferon gamma receptor 1)
- TCP1 (t-complex 1)
- TXNRD1 (thioredoxin reductase 1)
- MAP7 (microtubule associated protein 7)
- SLC12A2 (solute carrier family 12 member 2)
- HERPUD1 (homocysteine inducible ER protein with ubiquitin like domain 1)
- DNAJB1 (DnaJ heat shock protein family (Hsp40) member B1)
- MSX2 (msh homeobox 2)
- SFRP4 (secreted frizzled related protein 4)
- PEG3 (paternally expressed 3)
- GADD45B (growth arrest and DNA damage inducible beta)
- ABLIM1 (actin binding LIM protein 1)
- CHAC1 (ChaC glutathione specific gamma-glutamylcyclotransferase 1)
- VEGFA (vascular endothelial growth factor A)
- GULP1 (GULP PTB domain containing engulfment adaptor 1)
- ASS1 (argininosuccinate synthase 1)
- KRT8 (keratin 8)
- UGDH (UDP-glucose 6-dehydrogenase)
- ZNF331 (zinc finger protein 331)
- C3orf52 (chromosome 3 open reading frame 52)
- BAG3 (BAG cochaperone 3)
- GDF15 (growth differentiation factor 15)
- HBEGF (heparin binding EGF like growth factor)
- HMGCS1 (3-hydroxy-3-methylglutaryl-CoA synthase 1)
- PXDC1 (PX domain containing 1)
- CA2 (carbonic anhydrase 2)
- ME1 (malic enzyme 1)
- OSER1 (oxidative stress responsive serine rich 1)
- NEDD9 (neural precursor cell expressed, developmentally down-regulated 9)
- SCGB2A1 (secretoglobin family 2A member 1)
- CHORDC1 (cysteine and histidine rich domain containing 1)
- NEFL (neurofilament light chain)
- MSX1 (msh homeobox 1)
- EDN1 (endothelin 1)
- SERPINA1 (serpin family A member 1)
- SLC38A2 (solute carrier family 38 member 2)
- NRCAM (neuronal cell adhesion molecule)
- 1060P11.3
- EFHD1 (EF-hand domain family member D1)
- HSPH1 (heat shock protein family H (Hsp110) member 1)
- HSPA13 (heat shock protein family A (Hsp70) member 13)
- CKS2 (CDC28 protein kinase regulatory subunit 2)
- FOSL2 (FOS like 2, AP-1 transcription factor subunit)
- IER5 (immediate early response 5)
- MAFF (MAF bZIP transcription factor F)
- AMIGO2 (adhesion molecule with Ig like domain 2)

Decreased expression (83):
- ACACB (acetyl-CoA carboxylase beta)
- ADD3 (adducin 3)
- ALDH9A1 (aldehyde dehydrogenase 9 family member A1)
- ANPEP (alanyl aminopeptidase, membrane)
- ANXA6 (annexin A6)
- AOX1 (aldehyde oxidase 1)
- ARL6IP5 (ARF like GTPase 6 interacting protein 5)
- ASPH (aspartate beta-hydroxylase)
- ATP6V0E2 (ATPase H+ transporting V0 subunit e2)
- B3GNT1
- C1S (complement C1s)
- CADPS2 (calcium dependent secretion activator 2)
- CBR3 (carbonyl reductase 3)
- CCNF (cyclin F)
- CD59 (CD59 molecule (CD59 blood group))
- CDC20 (cell division cycle 20)
- CFH (complement factor H)
- CHST7 (carbohydrate sulfotransferase 7)
- CTSB (cathepsin B)
- CXCL12 (C-X-C motif chemokine ligand 12)
- CYP1B1 (cytochrome P450 family 1 subfamily B member 1)
- DAPK1 (death associated protein kinase 1)
- DLGAP5 (DLG associated protein 5)
- DMD (dystrophin)
- DPYD (dihydropyrimidine dehydrogenase)
- EMP3 (epithelial membrane protein 3 (MAM blood group))
- ERAP2 (endoplasmic reticulum aminopeptidase 2)
- FUCA1 (alpha-L-fucosidase 1)
- FZD7 (frizzled class receptor 7)
- GOLGA8H (golgin A8 family member H)
- GSTP1 (glutathione S-transferase pi 1)
- HMGB1 (high mobility group box 1)
- IFI16 (interferon gamma inducible protein 16)
- IFI44L (interferon induced protein 44 like)
- IFITM1 (interferon induced transmembrane protein 1)
- IFITM2 (interferon induced transmembrane protein 2)
- IFITM3 (interferon induced transmembrane protein 3)
- IGFBP4 (insulin like growth factor binding protein 4)
- IGFBP6 (insulin like growth factor binding protein 6)
- IGSF3 (immunoglobulin superfamily member 3)
- ITGBL1 (integrin subunit beta like 1)
- KANK2 (KN motif and ankyrin repeat domains 2)
- KCNMA1 (potassium calcium-activated channel subfamily M alpha 1)
- LOXL1 (lysyl oxidase like 1)
- MAGED1 (MAGE family member D1)
- MAPK13 (mitogen-activated protein kinase 13)
- MET (MET proto-oncogene, receptor tyrosine kinase)
- MLANA (melan-A)
- MTMR4 (myotubularin related protein 4)
- MUC5B (mucin 5B, oligomeric mucus/gel-forming)
- MVP (major vault protein)
- NISCH (nischarin)
- NRN1 (neuritin 1)
- NT5E (5'-nucleotidase ecto)
- OLFM1 (olfactomedin 1)
- PEBP1 (phosphatidylethanolamine binding protein 1)
- PER3 (period circadian regulator 3)
- PHF11 (PHD finger protein 11)
- PLPP3 (phospholipid phosphatase 3)
- PMEL (premelanosome protein)
- POLR2L (RNA polymerase II, I and III subunit L)
- PRDX4 (peroxiredoxin 4)
- RARRES1 (retinoic acid receptor responder 1)
- RASA1 (RAS p21 protein activator 1)
- RFTN1 (raftlin, lipid raft linker 1)
- S100A7 (S100 calcium binding protein A7)
- SCARB2 (scavenger receptor class B member 2)
- SEPTIN11 (septin 11)
- SERPINE2 (serpin family E member 2)
- SLC38A10 (solute carrier family 38 member 10)
- SORBS3 (sorbin and SH3 domain containing 3)
- SPARC (secreted protein acidic and cysteine rich)
- SPRR1A (small proline rich protein 1A)
- STEAP3 (STEAP3 metalloreductase)
- STXBP2 (syntaxin binding protein 2)
- SVIL (supervillin)
- TFPI (tissue factor pathway inhibitor)
- TNS1 (tensin 1)
- TSPAN3 (tetraspanin 3)
- TSPAN4 (tetraspanin 4)
- UBE2G2 (ubiquitin conjugating enzyme E2 G2)
- XPNPEP1 (X-prolyl aminopeptidase 1)
- ZMIZ2 (zinc finger MIZ-type containing 2)

Set: BRD-K39580048_arg-a1-2 BRD-K39580048_HA1E_6.0_h_10.0_um
